# Pyridoxine (hydrochloride)_SW 1271

Organism: Homo sapiens
Source: Harmonizome dataset Tahoe Therapeutics Tahoe 100M Perturbation Atlas
Set type: drug perturbation
Association: gene-drug perturbation associations by differential expression of gene following drug perturbation
Measurement: gene expression by RNA-seq

Pyridoxine (hydrochloride) perturbation in SW 1271 cell line (Tahoe Therapeutics)

Increased expression (100):
- GAPDH (glyceraldehyde-3-phosphate dehydrogenase)
- MACF1 (microtubule actin crosslinking factor 1)
- ITGA2 (integrin subunit alpha 2)
- IGFBP3 (insulin like growth factor binding protein 3)
- ZSWIM6 (zinc finger SWIM-type containing 6)
- DST (dystonin)
- PLOD2 (procollagen-lysine,2-oxoglutarate 5-dioxygenase 2)
- UACA (uveal autoantigen with coiled-coil domains and ankyrin repeats)
- EGFR (epidermal growth factor receptor)
- HMGA2 (high mobility group AT-hook 2)
- FNDC3B (fibronectin type III domain containing 3B)
- BICD1 (BICD cargo adaptor 1)
- NAV2 (neuron navigator 2)
- SLC38A2 (solute carrier family 38 member 2)
- PRKCA (protein kinase C alpha)
- FLNA (filamin A)
- PCED1B (PC-esterase domain containing 1B)
- BCAR3 (BCAR3 adaptor protein, NSP family member)
- SMAD3 (SMAD family member 3)
- CD44 (CD44 molecule (IN blood group))
- SPTBN1 (spectrin beta, non-erythrocytic 1)
- LRRFIP1 (LRR binding FLII interacting protein 1)
- AGAP1 (ArfGAP with GTPase domain, ankyrin repeat and PH domain 1)
- ZBTB20 (zinc finger and BTB domain containing 20)
- AHNAK2 (AHNAK nucleoprotein 2)
- SPOCK1 (SPARC (osteonectin), cwcv and kazal like domains proteoglycan 1)
- PMEPA1 (prostate transmembrane protein, androgen induced 1)
- NT5E (5'-nucleotidase ecto)
- LAMB1 (laminin subunit beta 1)
- BMPR2 (bone morphogenetic protein receptor type 2)
- TBC1D8 (TBC1 domain family member 8)
- FMNL2 (formin like 2)
- RABGAP1L (RAB GTPase activating protein 1 like)
- SERPINE2 (serpin family E member 2)
- SRRM2 (serine/arginine repetitive matrix 2)
- INTS6 (integrator complex subunit 6)
- LMO7 (LIM domain 7)
- CUX1 (cut like homeobox 1)
- HIVEP2 (HIVEP zinc finger 2)
- TANC2 (tetratricopeptide repeat, ankyrin repeat and coiled-coil containing 2)
- COL5A1 (collagen type V alpha 1 chain)
- SVIL (supervillin)
- RALY (RALY heterogeneous nuclear ribonucleoprotein)
- RAI14 (retinoic acid induced 14)
- SCAPER (S-phase cyclin A associated protein in the ER)
- ATXN1 (ataxin 1)
- CCDC88A (coiled-coil and HOOK domain protein 88A)
- EXT1 (exostosin glycosyltransferase 1)
- CD55 (CD55 molecule (Cromer blood group))
- AHNAK (AHNAK nucleoprotein)
- IL1RAP (interleukin 1 receptor accessory protein)
- KIAA1671 (KIAA1671)
- PTK2 (protein tyrosine kinase 2)
- POTEF (POTE ankyrin domain family member F)
- FN1 (fibronectin 1)
- SERPINE1 (serpin family E member 1)
- ENO1 (enolase 1)
- ANGPTL4 (angiopoietin like 4)
- CEMIP2 (cell migration inducing hyaluronidase 2)
- PRSS23 (serine protease 23)
- UBC (ubiquitin C)
- CRIM1 (cysteine rich transmembrane BMP regulator 1)
- LPP (LIM domain containing preferred translocation partner in lipoma)
- TXNIP (thioredoxin interacting protein)
- RNF217 (ring finger protein 217)
- ASAP1 (ArfGAP with SH3 domain, ankyrin repeat and PH domain 1)
- MYO9B (myosin IXB)
- ZFHX3 (zinc finger homeobox 3)
- SASH1 (SAM and SH3 domain containing 1)
- UBE2H (ubiquitin conjugating enzyme E2 H)
- EXOC4 (exocyst complex component 4)
- NFAT5 (nuclear factor of activated T cells 5)
- CAVIN1 (caveolae associated protein 1)
- ASAP2 (ArfGAP with SH3 domain, ankyrin repeat and PH domain 2)
- AKAP12 (A-kinase anchoring protein 12)
- TIMP1 (TIMP metallopeptidase inhibitor 1)
- IMMP2L (inner mitochondrial membrane peptidase subunit 2)
- NCOR2 (nuclear receptor corepressor 2)
- THBS1 (thrombospondin 1)
- HSP90AB1 (heat shock protein 90 alpha family class B member 1)
- ARHGEF28 (Rho guanine nucleotide exchange factor 28)
- ABR (ABR activator of RhoGEF and GTPase)
- ANO6 (anoctamin 6)
- HPCAL1 (hippocalcin like 1)
- ACTN1 (actinin alpha 1)
- SYNJ2 (synaptojanin 2)
- UBE2E2 (ubiquitin conjugating enzyme E2 E2)
- ANXA2 (annexin A2)
- MAML2 (mastermind like transcriptional coactivator 2)
- VCL (vinculin)
- PLEK2 (pleckstrin 2)
- PTPRG (protein tyrosine phosphatase receptor type G)
- JUN (Jun proto-oncogene, AP-1 transcription factor subunit)
- HUWE1 (HECT, UBA and WWE domain containing E3 ubiquitin protein ligase 1)
- CTNNA1 (catenin alpha 1)
- TLE4 (TLE family member 4, transcriptional corepressor)
- ABL2 (ABL proto-oncogene 2, non-receptor tyrosine kinase)
- ARHGAP5 (Rho GTPase activating protein 5)
- CLIC4 (CLIC family member 4)
- MYH9 (myosin heavy chain 9)

Decreased expression (100):
TAF1D, SMYD3, DSCAM, ZNF292, GOLGA4, TAS2R14, DEK, SMC4, VIM, NAP1L1, BIRC6, COG5, LDHA, ANKRD28, PTMA, SOD2, BIRC3, HSPA5, NUCKS1, RPL35A, POLR2A, RPL23, HNRNPA2B1, HNRNPH1, NAMPT,
AP3B1, IARS1, TMSB10, FNIP1, CANX, PICALM, PPFIA1, RPLP1, ECT2, KIAA1958, TRIO, RAB1A, RSRC2, SREK1, PABPC1, SNX14, TMEM123, TXNRD1, AHCTF1, NUP58, LOC112694756, TBC1D5, NIPBL, NSD2, AP2B1,
RACK1, TPT1, MATR3, HM13, DDX46, REV3L, UQCC1, MIS18BP1, NUP98, RPLP0, IFIH1, RBM39, CBFA2T2, SKIC3, HDLBP, LCORL, RPL4, EIF2S2, UBE2D3, NOP58, GNAS, DERA, ATM, RBPJ, STAT1,
CLTC, CEP95, RPL30, PHF20, RNF145, CENPF, TNPO1, RPL12, MARCHF7, TCERG1, SETD5, SRP54, ARID4B, MT2A, YAP1, RRBP1, ZCCHC7, PUM2, RPL37A, XPO1, SEC63, YBX3, ANLN, COPB1, EIF1
